CPC019 PC3 6H-BRD-A94377914-10.0
Homo sapiens, Enrichr library LINCS L1000 Chem Pert

Set type: genes differentially expressed after treatment with a drug or compound
Resource: https://clue.io/

Up-regulated or higher (136):
DNMT3L RELB COCH CA12 APOE ARHGAP28 DNAH3 ZNF91 CACNA1D UBE2C SPIDR NAXD GNB5 COPS8 ZNF586 COL4A3 KANSL1L HEG1 CPA2 ZNF451 BCL7C CD8B AP2B1 CCND2 PATJ
FBXL12 FOXC2 CHRDL1 CALCRL AMDHD2 TMEM97 DKK3 H4C4 ADGRL4 CORO1A ALDH7A1 DTX2 FERMT2 PLS1 PTPRF GOLGA1 NRG1 NPTX1 APPBP2 CD4 ADH5 CCNA2 CIB2 GYPA CTNNA1
EDEM3 CACFD1 COPS7B NPTN CALD1 MRPL33 ELAVL4 RETREG2 GRM1 MPIG6B ACADL ITSN1 IFNW1 NPHP4 CRISP1 PGM1 PTK2B VCAM1 MCOLN1 COL1A1 NRF1 ATP13A1 BNIP3 APBA1 DRD1
LAMA3 KCNJ1 C2CD2L ANKRA2 KCNQ1 AKR1C3 STX1A DST HSPH1 MTERF3 REX1BD C11orf71 NPAS2 ABI2 NEU2 CAPRIN1 CHMP4A DKFZP434A062 TAF7L GRK6 HDAC6 LGI1 CCDC59 MELK CCDC144A
AHCYL2 AKR1C2 CBFA2T2 ETAA1 HLA-DRA LAP3 ATF5 IKBKE CEP72 ANK1 PRCP KIF18B CREG1 NOTCH1 CCR9 LRPAP1 DSG2 AQP4 CLCN7 VWA7 DAP CAPN9 CA4 CDS2 DKC1
CHKB RIPOR1 TRAPPC3 BAX DOCK2 FOSL2 ISOC1 ELK1 IL22RA1 IGHM ARHGEF6

Down-regulated or lower (64):
ABHD17A, ACTR5, ACVR1, AGER, ALX3, ARHGAP25, ARHGAP32, ARHGAP44, ARID5B, ARL3, ASGR1, ASMT, BAHCC1, C10orf88, CADM4, CALY, CAMSAP2, CASP3, CHD3, CISD1, CYP1A1, DAXX, DDX3X, DHX29, DMAC2L,
DUSP4, EDA, EIF4A1, ELAVL1, EPO, ERAP1, EXOSC4, FBXL5, FHL2, FXYD7, GABRP, GALNT7, GNG11, GNPDA1, H2AC8, H3C8, HFE, HRH3, HROB, IL13RA1, IL6ST, INO80B, JMJD6, KNG1, LPGAT1,
LYRM1, METRN, MYCBP, NIPSNAP1, NUSAP1, OARD1, PRR15L, RFX5, RUVBL1, S100A13, SH3BP5, TFDP1, TRIB1, UBE2L6
